Organism: Homo sapiens
Source: Harmonizome dataset LINCS L1000 CMAP CRISPR Knockout Consensus Signatures
Set type: gene perturbation
Association: gene-gene associations by differential expression of gene A following perturbation of gene B
Measurement: gene expression by L1000 assay

Increased expression (250):
RPS4Y1 EIF1AY KDM5D PCNA CHP1 MEF2C SLC1A1 CA2 SCD5 ANOS1 DCXR CSTA OPHN1 LGALS13 PDE4B AK4 DDX3Y SERPINB9 CYB5A POLE3 TMEM45A TCTN2 PIP PLPBP APMAP
ZNF589 NRN1 AQP9 OXA1L S100A7 PKIA CXADR CLC FABP7 C9 EIF5A BID STOM F12 POLE2 FASN DNAJA3 EFEMP1 ARG1 TMSB15A PSMD10 SELL GLTP CHPT1 CENPE
SLC25A15 SET NPM3 GPX1 PTPRZ1 GJA1 MTARC1 THAP11 MPO CTSS PIPOX ADH1C AKR1B10 CYTL1 CYP2C9 RBM3 NES UGT2B28 CYP1A2 CFHR2 GINS1 ADI1 RMI1 CYP4F3 CHST15
EEF1D CRP CD52 PBX3 IKBKE DIPK1A ADAM19 HSD17B4 ANXA6 SERPINF1 KAT7 CDC42 FAM234B ADORA2B SNRPB CDKN1B CPOX BIRC5 CDCA4 DNASE1L3 ACAT2 CAV1 ZBTB18 TDP1 UGT2B4
RPS9 UGT2B17 RPS5 CREBL2 LMNB1 CLDN8 DHFR SH3BGRL CNN2 JCHAIN ASH2L PADI2 MYBPC1 PRIM1 RAD23B RPA3 TBC1D9 FABP1 RAB4A FBL HNRNPH1 NVL UGT2B15 EPB41L4B CYP2C18
GTF3A SPINK2 KCTD12 TMX1 CRELD2 TTTY15 SLC25A6 ALCAM NRG1 DNMT3B FGR F2R MEFV USP9Y SRPX SPCS3 EMP3 SERPINB3 SOX11 HPX ELK1 SEPHS1 PRPS1 TOR1A SIVA1
CDK14 EIF3I HAL SLC35A5 TYRP1 RPL14 CCDC85B MBL2 SLC15A2 PCCB MPHOSPH6 HSD17B6 PRR7 DCPS SAA4 TMT1A VIPR1 UBE2G2 RPL36 POU5F1B TMEM9B KCNJ2 TBC1D4 S100A9 RARRES2
NCAPD2 LIMD1 FERMT1 SMCO4 SRSF6 NANOG FBP1 MAT2B S100A8 MSMO1 TTN ABHD10 CLCA2 KMO DHDDS SLC17A4 SLC30A3 RELN NEIL3 MYB INSIG1 CBR3 GGH OSBPL11 DUOX1
PIMREG CD27 HOPX CRIP2 PRKAR2B EIF4B LST1 MRPS27 TMEM230 GTPBP3 SLC38A4 DDIT4 SLC27A5 RNH1 CALML3 PPID PLIN3 RNASE2 BHMT LORICRIN CD36 CEP43 RPS17 CLEC7A SH3BP4
PRKY CASP2 HAUS5 CD302 GAS1 TPM2 BCL11A AQP3 F3 BPHL ANG HINT1 GAL TMEM38B NINJ1 CDC42SE1 APCS AKR1A1 CFHR4 CYP26A1 TAT NQO2 BCL11B H2AZ2 CARD8

Decreased expression (249):
XIC, CHGB, PCP4, SNAP25, HSPA1A, SCG5, KRT19, ATF3, GPNMB, IFI27, GRIA2, AGR2, DNAJC12, CADM1, DKK1, TFPI2, PRAME, PEG10, ASNS, AOC1, IGFBP5, VEGFA, PLIN2, MMP7, CFB,
GARS1, ASS1, MAPKAPK5, KIF2C, EMP1, KCNK3, SYT1, CCN3, WT1, RGS16, MFAP5, ADAMTS1, IFI44L, DLK1, CALB1, PPP1R13B, MAGEA3, OSR2, COL15A1, ALDH1A2, NCAM1, KRT18, DDIT3, SST, NRCAM,
BEX1, S100P, GNG11, MX1, CUX1, DHRS2, GAB2, DYNLL1, RCAN1, SEZ6L2, CCNA2, EGR1, NMNAT2, TAX1BP3, GAREM1, SERPINA1, UPP1, PDGFD, TIMP3, TNS3, MEIS2, NEFM, STC2, SPATA20, SPINK1,
MITF, BAG3, NFASC, REG1A, CPE, FBN2, EPCAM, MYRF, MINK1, PAM, TFF1, BRD4, MATN2, SMAD7, LCN2, TPBG, QPRT, H1-0, CXCL11, SNAI2, RHOB, CNTN1, PROM1, SLC39A4, PTK2,
RAP1GAP2, MEG3, IFIT1, PEG3, HMGN3, GBA1LP, TMEM176B, UCP2, AGT, MSX1, LMO2, TENM3, SERPINA5, DNAJC6, TAC1, MICAL2, CRISP3, NDRG1, AHNAK2, HTR2B, RASA4, AMDHD2, PCSK1, CHGA, USP47,
LAMB1, ROBO1, CRISPLD2, TTC39A, IFI6, QPCT, NFKBIE, ESR1, SERPINB2, SMARCC2, MGP, HERC6, MAGEA12, NBPF10, HOXC6, GEM, SV2C, INPPL1, TIPARP, CACNA2D2, TRPS1, TAX1BP1, UBR4, CYP1B1, VGLL4,
REG3A, CHAC1, SPINT1, ZDHHC11, LPIN1, SELE, FGG, APOD, MPRIP, FKBP9, MUC5B, IFI44, ANK2, MDK, PPFIA1, PPP1R15A, SFN, DNAJB2, KRT8, GMPR, CEBPB, GRK5, AMIGO2, FOLR1, IFRD1,
STC1, SELENOP, CX3CL1, SPEN, MGLL, PPM1H, SEMA3B, CHD4, SOBP, IFI35, ADAM10, ABAT, ZFP36, TUBA4A, AGAP1, KMT5B, CPM, TARS1, ISG20, GCNT3, MUC16, GDF15, COL6A2, BTF3P11, CCNE1,
DAAM2, C3, GPM6B, JMJD1C, GLRX, IER5, TGFBR3, SAMD9, MAST4, ISG15, EFR3A, STK26, LAMA3, LAMC2, IL13RA2, YIPF3, AHCYL1, SLIT2, CTSZ, SYNE1, SMAD3, ADAMTS5, TRIB1, ARID4B, A2M,
DST, SETBP1, SMC1A, RGS5, USP24, PTGER4, EMX2, S100A11, HMOX1, NR4A1, OAS3, AGRN, GNA11, SCGN, MAFF, TOX, MUC1, SLC24A3, MAP9, THBS4, DLD, IL1B, LTBR, ZBTB35

Gene list: EIF4E
eukaryotic translation initiation factor 4E. The protein encoded by this gene is a component of the eukaryotic translation initiation factor 4F complex, which recognizes the 7-methylguanosine cap structure at the 5' end of cellular mRNAs. The encoded protein aids in translation initiation by recruiting ribosomes to the mRNA. Association of this protein with the 4F complex is the rate-limiting step in translation initiation. Three transcript variants encoding different isoforms have been found for this gene. [provided by RefSeq, Jan 2012] (NCBI Entrez Gene Database, 1977)
Link: https://ncbi.nlm.nih.gov/gene/1977
